LJI308_KATO III
Homo sapiens, Harmonizome dataset Tahoe Therapeutics Tahoe 100M Perturbation Atlas

LJI308 perturbation in KATO III cell line (Tahoe Therapeutics)

Set type: drug perturbation
Association: gene-drug perturbation associations by differential expression of gene following drug perturbation
Measurement: gene expression by RNA-seq

Increased expression (100):
- FGFR2 (fibroblast growth factor receptor 2)
- B2M (beta-2-microglobulin)
- FTL (ferritin light chain)
- DSPP (dentin sialophosphoprotein)
- CTNNB1 (catenin beta 1)
- HSP90B1 (heat shock protein 90 beta family member 1)
- TPT1 (tumor protein, translationally-controlled 1)
- RPS6 (ribosomal protein S6)
- EIF1 (eukaryotic translation initiation factor 1)
- RPL23 (ribosomal protein L23)
- TMC5 (transmembrane channel like 5)
- HSPA5 (heat shock protein family A (Hsp70) member 5)
- RPS3 (ribosomal protein S3)
- NUPR1 (nuclear protein 1, transcriptional regulator)
- RPL35A (ribosomal protein L35a)
- RPS19 (ribosomal protein S19)
- RPS8 (ribosomal protein S8)
- RPL26 (ribosomal protein L26)
- GAPDH (glyceraldehyde-3-phosphate dehydrogenase)
- AKAP9 (A-kinase anchoring protein 9)
- HLA-E (major histocompatibility complex, class I, E)
- GFPT1 (glutamine--fructose-6-phosphate transaminase 1)
- RPS12 (ribosomal protein S12)
- RPLP1 (ribosomal protein lateral stalk subunit P1)
- PTMA (prothymosin alpha)
- AHNAK (AHNAK nucleoprotein)
- MBNL2 (muscleblind like splicing regulator 2)
- HSP90AB1 (heat shock protein 90 alpha family class B member 1)
- NDRG1 (N-myc downstream regulated 1)
- HLA-A (major histocompatibility complex, class I, A)
- RPL12 (ribosomal protein L12)
- RPS25 (ribosomal protein S25)
- PABPC1 (poly(A) binding protein cytoplasmic 1)
- RPL19 (ribosomal protein L19)
- IFI27 (interferon alpha inducible protein 27)
- MACC1 (MET transcriptional regulator MACC1)
- EXT1 (exostosin glycosyltransferase 1)
- PGK1 (phosphoglycerate kinase 1)
- ATF5 (activating transcription factor 5)
- IFI6 (interferon alpha inducible protein 6)
- ZNF292 (zinc finger protein 292)
- KLF5 (KLF transcription factor 5)
- RPS16 (ribosomal protein S16)
- RNF213 (ring finger protein 213)
- PNRC1 (proline rich nuclear receptor coactivator 1)
- LOC102724023 (glutamine amidotransferase class 1 domain containing 3B)
- RPL18 (ribosomal protein L18)
- EPCAM (epithelial cell adhesion molecule)
- LCN2 (lipocalin 2)
- RPS27 (ribosomal protein S27)
- ARL6IP1 (ARL6 interacting reticulophagy regulator 1)
- PCBP2 (poly(rC) binding protein 2)
- RPS27A (ribosomal protein S27a)
- TAX1BP1 (Tax1 binding protein 1)
- SYNE2 (spectrin repeat containing nuclear envelope protein 2)
- ZKSCAN1 (zinc finger with KRAB and SCAN domains 1)
- RPL7 (ribosomal protein L7)
- RPL37A (ribosomal protein L37a)
- ENO1 (enolase 1)
- SFTPA2 (surfactant protein A2)
- RPL13A (ribosomal protein L13a)
- CANX (calnexin)
- IFITM1 (interferon induced transmembrane protein 1)
- NPM1 (nucleophosmin 1)
- RPL11 (ribosomal protein L11)
- GOLGA4 (golgin A4)
- CLDN4 (claudin 4)
- LDHA (lactate dehydrogenase A)
- KDM3A (lysine demethylase 3A)
- RPLP0 (ribosomal protein lateral stalk subunit P0)
- RPS17 (ribosomal protein S17)
- RPS21 (ribosomal protein S21)
- RPL28 (ribosomal protein L28)
- MYH9 (myosin heavy chain 9)
- HNRNPA2B1 (heterogeneous nuclear ribonucleoprotein A2/B1)
- RPS11 (ribosomal protein S11)
- PPP1R15A (protein phosphatase 1 regulatory subunit 15A)
- RALGAPA2 (Ral GTPase activating protein catalytic subunit alpha 2)
- DSCAM (DS cell adhesion molecule)
- HERPUD1 (homocysteine inducible ER protein with ubiquitin like domain 1)
- DSTN (destrin, actin depolymerizing factor)
- TXNIP (thioredoxin interacting protein)
- RPL4 (ribosomal protein L4)
- RPL34 (ribosomal protein L34)
- RPL9 (ribosomal protein L9)
- PARP14 (poly(ADP-ribose) polymerase family member 14)
- WDR45B (WD repeat domain 45B)
- S100A9 (S100 calcium binding protein A9)
- SPTBN1 (spectrin beta, non-erythrocytic 1)
- RPLP2 (ribosomal protein lateral stalk subunit P2)
- RPL5 (ribosomal protein L5)
- RPL36A (ribosomal protein L36a)
- CALR (calreticulin)
- RPL27 (ribosomal protein L27)
- RPL32 (ribosomal protein L32)
- GOLGB1 (golgin B1)
- UBC (ubiquitin C)
- RPL7A (ribosomal protein L7a)
- RPL30 (ribosomal protein L30)
- RPS4X (ribosomal protein S4 X-linked)

Decreased expression (100):
- GMDS (GDP-mannose 4,6-dehydratase)
- NPSR1 (neuropeptide S receptor 1)
- MAML2 (mastermind like transcriptional coactivator 2)
- CEMIP (cell migration inducing hyaluronidase 1)
- FLNB (filamin B)
- EHBP1 (EH domain binding protein 1)
- TNIK (TRAF2 and NCK interacting kinase)
- FAT1 (FAT atypical cadherin 1)
- ITGA6 (integrin subunit alpha 6)
- HSD17B12 (hydroxysteroid 17-beta dehydrogenase 12)
- BCL2L1 (BCL2 like 1)
- CEACAM6 (CEA cell adhesion molecule 6)
- UBASH3B (ubiquitin associated and SH3 domain containing B)
- CDK6 (cyclin dependent kinase 6)
- ITGA2 (integrin subunit alpha 2)
- GPRC5A (G protein-coupled receptor class C group 5 member A)
- SLCO1B3-SLCO1B7 (SLCO1B3-SLCO1B7 readthrough)
- SLC2A1 (solute carrier family 2 member 1)
- ANXA2 (annexin A2)
- PRKCA (protein kinase C alpha)
- TRPS1 (transcriptional repressor GATA binding 1)
- YAP1 (Yes1 associated transcriptional regulator)
- SLC6A14 (solute carrier family 6 member 14)
- CYP3A5 (cytochrome P450 family 3 subfamily A member 5)
- PHLDA1 (pleckstrin homology like domain family A member 1)
- ASPH (aspartate beta-hydroxylase)
- CAPN8 (calpain 8)
- DENND1A (DENN domain containing 1A)
- POTEF (POTE ankyrin domain family member F)
- TCF12 (transcription factor 12)
- HMGCS1 (3-hydroxy-3-methylglutaryl-CoA synthase 1)
- SLC7A11 (solute carrier family 7 member 11)
- ASAP2 (ArfGAP with SH3 domain, ankyrin repeat and PH domain 2)
- OSBPL10 (oxysterol binding protein like 10)
- ANO1 (anoctamin 1)
- CCND1 (cyclin D1)
- ABCC3 (ATP binding cassette subfamily C member 3)
- PTPRN2 (protein tyrosine phosphatase receptor type N2)
- MTHFD1L (methylenetetrahydrofolate dehydrogenase (NADP+ dependent) 1 like)
- ACACA (acetyl-CoA carboxylase alpha)
- FRMD5 (FERM domain containing 5)
- SHB (SH2 domain containing adaptor protein B)
- TFRC (transferrin receptor)
- INTS6 (integrator complex subunit 6)
- IL1RAP (interleukin 1 receptor accessory protein)
- WARS1 (tryptophanyl-tRNA synthetase 1)
- SH3RF1 (SH3 domain containing ring finger 1)
- SLC20A2 (solute carrier family 20 member 2)
- DLC1 (DLC1 Rho GTPase activating protein)
- WWC1 (WW and C2 domain containing 1)
- ATP1B1 (ATPase Na+/K+ transporting subunit beta 1)
- PDLIM5 (PDZ and LIM domain 5)
- SULF2 (sulfatase 2)
- TNS4 (tensin 4)
- POLA1 (DNA polymerase alpha 1, catalytic subunit)
- TANC1 (tetratricopeptide repeat, ankyrin repeat and coiled-coil containing 1)
- CD46 (CD46 molecule)
- PTPRG (protein tyrosine phosphatase receptor type G)
- ECT2 (epithelial cell transforming 2)
- MED13 (mediator complex subunit 13)
- SCD (stearoyl-CoA desaturase)
- EGR1 (early growth response 1)
- CUX1 (cut like homeobox 1)
- RCOR1 (REST corepressor 1)
- TPM4 (tropomyosin 4)
- DIAPH2 (diaphanous related formin 2)
- FMNL2 (formin like 2)
- ATF7IP2 (activating transcription factor 7 interacting protein 2)
- DOCK5 (dedicator of cytokinesis 5)
- PKP4 (plakophilin 4)
- XYLT1 (xylosyltransferase 1)
- NHSL1 (NHS like 1)
- LRCH1 (leucine rich repeats and calponin homology domain containing 1)
- LAMA4 (laminin subunit alpha 4)
- FAF1 (Fas associated factor 1)
- ARHGAP6 (Rho GTPase activating protein 6)
- RRM2 (ribonucleotide reductase regulatory subunit M2)
- SH3D19 (SH3 domain containing 19)
- KRT18 (keratin 18)
- AP1S3 (adaptor related protein complex 1 subunit sigma 3)
- SKAP1 (src kinase associated phosphoprotein 1)
- SLC25A51 (solute carrier family 25 member 51)
- TGFA (transforming growth factor alpha)
- OSBPL3 (oxysterol binding protein like 3)
- EMP1 (epithelial membrane protein 1)
- DLG1 (discs large MAGUK scaffold protein 1)
- PHF14 (PHD finger protein 14)
- KRT86 (keratin 86)
- ONECUT3 (one cut homeobox 3)
- EYA2 (EYA transcriptional coactivator and phosphatase 2)
- FOSL1 (FOS like 1, AP-1 transcription factor subunit)
- KLK10 (kallikrein related peptidase 10)
- ITGB4 (integrin subunit beta 4)
- ADAM32 (ADAM metallopeptidase domain 32)
- FASN (fatty acid synthase)
- TMPRSS4 (transmembrane serine protease 4)
- MPRIP (myosin phosphatase Rho interacting protein)
- INSIG1 (insulin induced gene 1)
- TMCC1 (transmembrane and coiled-coil domain family 1)
- TAS2R14 (taste 2 receptor member 14)
